# AB-25-MR13_10uM

Organism: Homo sapiens
Source: Harmonizome dataset NIBR DRUG-seq U2OS MoA Box Gene Expression Profiles
Set type: drug perturbation
Association: gene-drug perturbation associations by differential expression of gene following drug perturbation
Measurement: gene expression by RNA-seq

Dose=10uM, 5-(5-Methoxypyridin-3-Yl)-3-Methyl-8-[(Piperidin-4-Yl)amino]-1,2-Dihydro-1,7-Naphthyridin-2-One, ATAD2 inhibitor targeting ATAD2 (Novartis, 91820725)

Increased expression (2):
- IL1A (interleukin 1 alpha)
- LGALS1 (galectin 1)

Link: https://pubchem.ncbi.nlm.nih.gov/compound/91820725
